Organism: Mus musculus
Source: Enrichr library TF-LOF Expression from GEO
Set type: genes differentially expressed after knockdown, knockout, mutation or overexpression of the named gene
Resource: http://www.ncbi.nlm.nih.gov/geo/

Up-regulated or higher (439):
Spock1 Slc36a3 Knop1 Faim2 Rin2 Plppr1 Gm3363 Psmd11 9630002D21Rik AK005583 Echdc2 Azin2 Kalrn Fgf18 1700123O12Rik Tslp AV327327 BE954988 BB818604 C87678 9630050E16Rik AW124847 C030048H21Rik Kctd2 AI854517
Mcc Wfdc12 Spry3 4930432N10Rik S100a7l2 Wdfy1 Sdr39u1 Slc35e1 6720477C19Rik Igkv6-14 5830487K18Rik Vmn1r13 Ccdc74a Krt25 BG069729 1420227_AT Mia2 A330094K24Rik Rgs20 C78505 Plcb1 9430006E15Rik 1700012B09Rik Dip2b Cachd1
Hyou1 BE852040 Fam217b 4930444K16Rik BB787201 4930432H08Rik Mtus2 Psmd4 Rasgef1a Trdv2-2 BB481178 C79709 BB128704 Dbh Trip12 Flywch1 AW123086 Ccdc122 BF463999 Hipk1 Yod1 Bmp6 Gm12500 Gabra1 GM19831
Efnb1 1110014L15Rik 8430422H06Rik Creb3l3 Tom1l2 Kcnh7 Tdh Gspt2 Grin3a Gprin1 Lpar4 Fgf9 Zfp865 Rnf17 AU022434 Appbp2os BB120334 Ptpn5 BM232503 Crtac1 AV251026 Nol9 Igsf9 BM214222 Fbxo43
Vps33a 1700034J05Rik Mzt1 Cep41 Ttll9 Shroom3 Ptprn2 Gmip Mefv Atp1b1 Ighv1-72 A430027H14Rik Cib3 1700018P08Rik Cyp21a1 Fabp12 Rgs9 Gm6619 Hadh Slc25a26 Oprm1 BG072603 Iigp1 Tyrp1 Bpifb9b
BG067696 Rem1 Prss32 BM221049 Prss28 Cntfr Pick1 Cpm Nup210 BB449235 BB056354 Npas2 Lrfn4 DXErtd11e BI076610 Grip1 C230034O21Rik Cox15 BM240011 Rabgap1 Cxcl16 Kcnn3 Catsper2 Atp9b Map4k2
Zfp462 Hmg20a Znhit1 Pak1 Spon1 Arhgap26 Cd37 Fam241b GM19575 C80154 Bcor Selenot Ptprv Ext2 Il1rl2 Uros Srxn1 Pramel38 BE824713 Mab21l1 1700023H06Rik Cxcl12 Ap1s3 Gtf3c2 4933407L21Rik
6430514K02Rik Ccbe1 Dlx2 Fam163a Cers4 Lyplal1 Neurl3 Uhmk1 D1Ertd273e Hydin Clec2d BB202321 5330403D14Rik C76533 Amer1 BB711615 BB156756 Slc5a9 Susd4 Trim2 Sting1 Stambpl1 Dcpp2 Trim68 Lipe
Kansl1l Arl4c Tac1 Enox1 Cp BB544870 Spag9 Ms4a7 Impact Gm36856 Ttc5 BB099980 Atp11a 1700058M13Rik Spart Ppp6r2 Prss21 BG068888 Igf1r Lrrc20 Gm10392 Smarcb1 Slc25a42 BF018283 BG072280
1447331_AT Dnd1 Hip1r BG070507 Nacad Upk2 Mrgpra2a 9430085L16Rik Tmem79 9630002A11Rik Cstf1 Gigyf1 Fancc 4930518F22Rik Sohlh2 Itga4 Gm10044 LOC100041885 Gm11190 5430439C14Rik BG073304 BB667426 Icam5 4933415B22RIK Sertad4
Rffl Scube1 LOC497255 Rgs16 Csnk1d 1449780_AT 3110009F21Rik 0610040A22Rik Supt16 BG072331 Cabin1 Nol6 4930459C07Rik Mfsd11 Astl Mapk11 Cdca4 Rnd2 Iqce Ttll3 Irgm1 BC029214 Rnf10 Cplx1 Ca3
Ebf2 Scyl3 Kat2a Mrpl11 AV228155 Myl12b BE982228 Igfbp5 Myl6 Tmem150a Il20 BG094895 Adissp BB777631 Izumo1r Pard3bos1 BM122487 Wdr86 Gpr6 Slc22a26 Mansc1 Tnrc6b Aldh8a1 Cand2 Rnps1
Cxadr Plekha7 Nt5e Gprc5d Bcat1 Slc2a12 Xk Smim19 Sox4 BC068157 Mafg Igf1it Lgi2 Txndc2 5930427L02Rik 9430063H18Rik Fxn Nol3 AI503030 Abcg8 Pik3ap1 Eif2ak1 Trdn Gyg1 F2r
LOC100505274 Clasp1 Calcrl Gm19937 Cldn34c4 Psmb9 Coq8a Zcrb1 Hddc3 A530020G20Rik Spata4 Hnrnpc Il17rd B230112I24Rik BG074179 Svip Sin3b Spx Brms1 Arhgef18 Igbp1b Rnf151 BG076222 C79595 Srrm4
Gm4792 Vmn1r30 Npnt Lypd2 BB126796 BB239244 Cfap221 Slc27a5 Bid Amot Wdr54 Gh Capn3 Arhgap15 Zbtb8os 2610312I10Rik Adrm1 AW543171 Fbxo41 Map2k2 5430430B14Rik BE956501 Cd74 Ankle2 Cacna1c
Tex48 Erich6b BB251707 B3glct AU022194 5033418A18Rik Oxld1 Hpca Abcg1 Ttn BM238318 Cdcp3 Angptl1 Avp Mfn1 1700019M22Rik Ankra2 Ccdc88c Bpifa5 Cd28 Snx29 Rbm17 Il12a Acsl1 Ces1h
Sypl2 Agrp Rbfox1 Cngb1 Gnao1 Adgrg6 Agbl3 Lrg1 Tnn Zfyve19 Mpzl2 Ldah BB038663 Etv1 Tmprss6 D15Ertd55e Phxr2 Ybey Foxo1 Ttc39a BB465586 Saxo1 AI747732 Mapk8 Ankrd11
Slc22a14 Ms4a6c Ctsk P2rx6 5430435K18Rik Apol8 2810414N06Rik Gpr4 Ripply3 Greb1l Dtx4 Tacc3 AW457248 Podn

Down-regulated or lower (352):
Slc35a5, Ptprk, 2610007B07Rik, 5430404G13Rik, Egflam, Fam181b, 9930024M15Rik, Ccdc107, Erich6, Tet2, Nras, BB667309, Ubc, Ccnt1, Maf, Siva1, Zfp420, Etaa1, Fgf7, Tox4, Ercc5, Cep76, Prrx1, Ankrd28, Cdv3,
Cadm2, Ggct, Hnrnpa1, Pogk, Noc3l, Crh, Ubr1, Pdcd10, Atoh8, Bbx, BM195186, AU067791, BB769277, BB446263, Usp40, Gria2, St8sia4, Lyst, Lmx1b, Lpin1, Arl6ip1, Crabp2, BB453864, Rab8a, Atp8a1,
BB534712, Slc31a2, GM19361, BM246911, Sri, Ppp2cb, Pex19, Papola, Coa6, BI076661, Dmtf1, Entpd4, Tmtc3, Ang, Nfil3, L3mbtl3, Tmem121, Chd1, Mier1, Pcdh18, Bnip2, Ttc3, Klf7, Pag1, Rpgrip1,
Ndufaf6, Epha4, Apod, Gpr22, BM218007, Tmt1a2, BB116896, 2810002D19Rik, Dnah7b, Klb, Gm15666, AI746579, Ednra, Hapln1, Fip1l1, Virma, D930017J03Rik, Med8, Cnmd, AW046200, Sorbs2, Pcdh17, Dbi, BB477101, Calb2,
Slc9a6, Cdadc1, Pygo1, 9630021D06RIK, Ppp3cb, GM17238, Ppargc1a, Tatdn1, Nicn1, Tmem35b, Tmem168, Crbn, Riok3, Pde7a, Fermt2, Myo10, Trps1, Thyn1, Aph1b, Tenm3, Sema3d, Chrna7, Iqcc, Sox5, Zfp654,
Rcor3, Tmod3, 4930515G01Rik, BB531653, Cntn3, BB070239, Tmcc3, Zfp568, Rarb, AW493563, Zfr, Gap43, Lum, Pcmt1, Strn3, Adamts4, Rnf41, Camk2d, BC052040, Pim2, Rpl5, Inpp5f, BB794719, BB198687, Psmd9,
Cpq, Xpr1, Dzip1, BB212045, Slc40a1, BB481004, Dcx, Kera, BB367689, Adamts20, Nrp2, Ptar1, BB794742, Taf15, BM115624, Grm8, Gm3579, Dnajc10, Slc71a2, B230117O15Rik, Cd99l2, Pkd2, BB041057, Osr2, Syt13,
Exoc6, Erc1, Plekha1, 2900073C17Rik, Ints6, Sub1, Nufip2, Kitl, Peli2, Fam81a, Gtf2e2, Pitpnm3, Tmtc2, Lztfl1, Chd9, Id2, AW125035, BB427399, AI452290, Rab2b, Slc25a20, Fam76b, Nipbl, Ago4, HPVC-PS,
Chrdl1, BB386302, Tbx18, Tek, Mtdh, Gmfb, Desi2, Rnf6, Zfp148, Bcl11a, Pcnp, BG074637, Acad11, Dnlz, Agtr2, Fras1, Samtor, Cd34, Tmem106c, AV319208, Arhgap21, Cldn12, Epha7, Efnb2, Cadps2,
BC010480, Ublcp1, BM220862, Scap, Gk, Focad, BG069405, Cenpw, LOC552901, Klhdc7a, Slc25a19, Myzap, Sema5a, Vcam1, D2Ertd93e, AI552833, Hjurp, BB254130, Fut9, BB340995, Rapgef5, BB409477, AU067772, Gas5, Yif1a,
Ppm1m, BM119433, Pcdh9, BB183029, Pou2f2, AW491893, BE979921, Pcdh7, Cercam, Cd38, Rnf19a, 2010315B03Rik, Pip4k2a, Osbpl3, Zfp759, Abca8a, Zc2hc1a, Guf1, Slit2, BE944805, Alg9, Ssbp2, Dmd, Fryl, Mettl18,
Phactr2, Sltm, Cd59a, Utp11, Zfand6, C030011L09Rik, Trim33, Gpc6, Kctd14, Adgrl3, Bbs10, Shox2, 9330159F19Rik, Hspa8, Emx2, 9330161A08RIK, Mesd, BF472513, Apaf1, Lancl1, Clpx, Slc25a51, Cttnbp2, Pgrmc1, Tpm4,
BB283493, D330040H18Rik, Zranb1, Stxbp2, Dstyk, Arl4a, Lmo1, Pum3, Ing5, Copa, BM247333, Vmn1r187, BB458815, BB281489, Klhl6, Prkg1, Grem1, Elmod1, Btbd1, Adamts6, Hs6st2, Khdc4, BF580235, Sdc2, Ngdn,
3300002I08Rik, Marchf6, BB532135, Adamts3, Ewsr1, Ugp2, Dab1, AU041266, C9orf72, BM115255, Ncor1, Braf, Fam98b, Aass, Stk25, Mrpl23, Samd5, Pcmtd2, AV300114, Cyp7b1, Bcl2, Matn3, BB525809, Ndufaf5, Rbm12b1,
Slc35b2, Steap1

Gene set: lmx1b 18351676 hind limb bud lof mouse gpl1261 gds3320
Study: GDS3320
